Organism: Homo sapiens
Source: Enrichr library Diabetes Perturbations GEO 2022
Set type: genes differentially expressed in disease samples or models against controls
Resource: https://appyters.maayanlab.cloud/#/Gene_Expression_T2D_Signatures

Up-regulated or higher (192):
A1CF, ADAM30, ADCY8, AK7, ALDOB, ANKLE1, ANKMY1, ANKRD34A, ANKRD45, ANXA13, ARHGAP40, ATP2B2, ATP6V1G3, B4GALNT2, B4GALNT3, B4GALNT4, BBOX1, BCL6, BEX1, BMP8B, BRINP1, CALML3, CCDC121, CCDC150, CCKBR,
CD300E, CDH1, CDH16, CEACAM16, CERKL, CFAP44, CFAP52, CHAD, CHGB, CHRDL2, CHRNA1, CIMIP2B, CLDN2, CLEC12B, CLRN3, CORIN, CROCC2, CTRL, CUZD1, CYP19A1, DAO, DCDC2C, DDI2, DNAH10, DNAH11,
DNAH12, DNAH5, DNAH6, DNAH9, DNAJC22, DNASE1, DRC10, DRC12, DRC7, DSP, DUOXA2, DYTN, EDDM3B, EDIL3, EFNB3, EGR1, EHF, ELF3, ENO4, ENTPD8, FAM184B, FAM216B, FERMT1, FGF5, FGFR4,
FHAD1, FOS, FOSB, FOXJ1, FOXR1, GALNT14, GDF2, GGT1, GLYATL3, GNGT1, GNRHR, GREB1, GRIN3A, GSC, HEPACAM, HNF1B, HYDIN, IGFBP1, IGFN1, IGSF5, KCNJ16, KIF12, KLF12, KLK10, KRT20,
L3MBTL4, LMX1A, LRRC71, MAP6D1, MAPK15, MC3R, MCOLN3, MFRP, MIA2, MMP7, MUC6, MYO15B, NAALADL1, NANP, NDST3, NEK5, NLRP6, NOS2, NOTUM, NR1I3, NRK, NUP62CL, OCLN, OVOL1, P4HA3,
PAX9, PCDHA1, PCDHGA2, PCDHGB4, PDZK1, PIPOX, PKD1L2, PKHD1, PKLR, PLA2G4B, PLA2G5, PLEKHS1, PLS1, PMP2, POU3F3, POU3F4, PRND, PROM2, PRR18, PRR22, PTPRT, REC8, RGS22, RNF208, RPS12,
RS1, RYR3, SAPCD2, SCN4A, SERPINB7, SFMBT2, SHISA7, SLC15A1, SLC17A1, SLC23A3, SLC25A21, SLC4A10, SLC5A12, SLC6A17, SLC6A19, SLC7A9, SLC9A3, SLCO4A1, SMCO1, SP5, SPATA18, SYT4, TBC1D21, TDRD6, TEX11,
TEX26, TMEM132B, TMEM200C, TMEM212, TRIM43B, TRIM52, TSNAXIP1, TTC16, TTC21A, TTC34, TTLL10, TTLL6, UNC5D, USH1C, VIL1, VWA2, WNK2

Down-regulated or lower (122):
FETUB GSTT4 MYCL SPINK8 ALB KLHL31 GALNTL6 APOA5 PEX5L KIRREL2 CLHC1 PLG GDAP1 APOH S100A9 CST11 GP1BB PCDH8 REG3G SPEM1 NOXRED1 AHSG HRG CPB2 RTP2
APOA2 LCN8 AZGP1 GNG13 KRTDAP GKN1 IL4I1 SPINT4 SCAND1 FABP7 OMP SYCE1 APOB BPIFA1 DCX ARG1 OVCH2 UGT2A2 PRSS33 VMO1 IDO2 NRTN A4GNT OVOL3 SACK1E
S100A5 UBTFL1 BFSP2 UGT2A1 KRT76 CD300LF LSM7 CYP1A2 WNT16 CCL19 GFY FSTL5 CDK15 RNF151 DPPA3 GAP43 ART5 FGA PCDH15 TG PZP CAPN11 GPX6 SPAG11B TNNI2
CPS1 CXCL13 APOA1 F2 BPIFB3 LYPD5 CLPS FGB KNG1 APOM GNMT CRABP2 PNPLA5 UGT1A1 TFF1 PGC CRISP1 OBP2A COL10A1 LCN9 KLHL41 JCHAIN LY6D RNASE9 ITGAD
BHMT GPX5 ICAM4 FABP1 SHANK1 TNP1 GC CACNA1F TEX36 OBP2B ADAM7 CNGA2 MS4A5 BPIFB4 PHEX MBL2 SCGB1C1 CISH KLF1 CES5A IGFLR1 LRRC31

Gene set: GSE149468 Fasting-12Hrs Mm PerigonadalWAT
Study: GSE149468
